# CPC019 VCAP 24H-BRD-K74155249-10.0

Organism: Homo sapiens
Source: Enrichr library LINCS L1000 Chem Pert
Set type: genes differentially expressed after treatment with a drug or compound
Resource: https://clue.io/

Up-regulated or higher (27):
- AAGAB (alpha and gamma adaptin binding protein)
- ACTL7A (actin like 7A)
- AHCYL2 (adenosylhomocysteinase like 2)
- AKT1 (AKT serine/threonine kinase 1)
- AP3S2 (adaptor related protein complex 3 subunit sigma 2)
- APOBEC3A (apolipoprotein B mRNA editing enzyme catalytic subunit 3A)
- APOF (apolipoprotein F)
- ASMT (acetylserotonin O-methyltransferase)
- CACNA1I (calcium voltage-gated channel subunit alpha1 I)
- CACNB2 (calcium voltage-gated channel auxiliary subunit beta 2)
- CCDC144A (coiled-coil domain containing 144A)
- CDKN2D (cyclin dependent kinase inhibitor 2D)
- CDV3 (CDV3 homolog)
- CETN3 (centrin 3)
- DOCK9 (dedicator of cytokinesis 9)
- DPF2 (double PHD fingers 2)
- FKBP1A (FKBP prolyl isomerase 1A)
- GPRASP3 (G protein-coupled receptor associated sorting protein family member 3)
- IL16 (interleukin 16)
- KNL1 (kinetochore scaffold 1)
- LDHC (lactate dehydrogenase C)
- LGR5 (leucine rich repeat containing G protein-coupled receptor 5)
- MTMR7 (myotubularin related protein 7)
- NUBP2 (NUBP iron-sulfur cluster assembly factor 2, cytosolic)
- PLS1 (plastin 1)
- TDRD3 (tudor domain containing 3)
- WASHC3 (WASH complex subunit 3)

Down-regulated or lower (19):
APOOL, DGCR6L, CSGALNACT2, IKBKE, CCDC6, RADX, ADCY9, ZNF862, LIN7A, ARHGEF18, CTDP1, TFDP1, BICD2, CAD, ALDH3B1, ANK1, CTTN, BTD, LHX1
